Kanamycin-225 mg/kg in Saline-Rat-Kidney-3d
Rattus norvegicus, Enrichr library DrugMatrix

Set type: genes differentially expressed in rat or human cells and tissues after a compound
Resource: https://ntp.niehs.nih.gov/drugmatrix/

Up-regulated or higher (318):
Smad5, Rps20, Timm23, Use1, Etfb, Nedd4l, Lsp1, Snw1, Tmem11, Auh, Rida, Samm50, Btg2, Nubp1, Pdcd6ip, Timm10, Plac8, RGD1565157, Zfp354a, Khdc4, Eif5, Son, Aif1, Sik1, Lrpprc,
Tmem150a, Smtnl2, Etnk1, Pex13, Thnsl2, Gsr, Cdkn1a, Skic8, Lamtor2, Gpx2, Ywhae, Acadl, Rab5if, Selenoh, Fbp1, Sod1, Btf3, Rbm39, Hypk, Hsd17b10, Csrp1, Usp18, Nt5e, Sult1c2a, Cpeb4,
Nr1h3, Cxcl16, Zfp36l1, Irf7, Rps17, Cdo1, Tacr1, Pacc1, Cfl1, Tyrobp, Pts, Nit2, Ammecr1l, Fads1, Atp5mf, Dao, Ldhal1, Decr1, C1qbp, Slc25a25, Stt3b, As3mt, Acy1, Tgif1, Anxa1,
G6pc1, Cyp2e1, UGT1A6, Lactb2, Rps7-ps20, Tmem14c, Ewsr1, Rab17, Khk, Rpl6, Per1, Lgalsl, Ssr2, LOC120101643, Pnrc1, Acta2, Cdk1, Prdx1, Oas1k, Cxcl9, Upb1, Zc3h15-ps3, Hif1a, Araf, Kdelr2,
Ggh, Scoc, Umod, Ripk4, Cct2, Cxcl11, RGD1563521, Fgf9, Nek7, Tmed9, Rpl35a, Chchd3, Ankrd13c, Rps5, Gadd45a, Dnaja2, C1qb, Atp6v1f, Cd74, Flna, Tm9sf2, Akr7a3, Psmb4, Immt, Mrpl53,
Eif4a1, Psme2, Cltc, Dohh, Ifngr1, Rpl10, Sub1, Herpud1, Lrp2, Pcolce, Spp2, Dnpep, Tmed2, Ivns1abp, Cyb5b, Col6a1, Cnn3, Tsc22d3, Acsm2, Fbxo22, Atf3, Dus1l, Hspa8, Psmb9, Cryz,
Cxcl10, Cubn, Mmp2, Ddc, Mrps25, Rin2, Gnmt, Rpl39, Psmb10, Tuba1b, Irf2bpl, Tgoln2, Depp1, C1qa, C1qc, Eci3, Rbm8a, Mif, Arl6ip5, Zfp638, Cd63, Lyz2, Ndufs6, Ephx2, Comt,
Stmn1, Clk4, Popdc2, Cltrn, Lypla1, Uqcrc2, Samd9, Tagln, Aadat, Lgals3bp, Acat1, Nfe2l2, Fam120a, Sod2, Sephs2, Diaph1, Xpo1, Rps10, LOC100910973, Emc3, Ube2b, Crym, Rpl32, Ran, Nifk,
Vim, Tnfrsf12a, Ugdh, Hdac6, Gpx3, Cebpd, Cdc50a, Cmbl, C5h1orf210, Rfk, Tpt1, Lmcd1, Dcn, Rps3a, Mgp, Irf1, Spp1, Tsc22d1, Snrpb, Atp5mc1, Ndfip1, Ptcd3, Rps15, Ccl2, Gchfr,
Tff3, RT1-DMb, Enpep, Chd1l, Nptn, Selenof, Nme2, Selenow, Ndufs2, Calb1, Ndel1, Ndrg1, Bola3, Rpsa, Park7, Pgk1, Chdh, Ppfia4, Mcrip2, Gdf15, Gdi2, Egr2, Retreg1, Tnc, Gclm,
Mrps23, Hadh, Nlgn2, Gpc4, Ifit3, Mrpl32, Msrb1, Rps8, Mdh2, Ifrd1, Ctsd, Nherf1, Chpt1, Jun, Tagln2, Rpl13a, Txnip, Ube2l6, Acaa2, Rpl29, Rbp1, Zfp36l2, Pck1, Cxcl1, H1f0,
Ctsl, Vegfa, Rbis, Tmem252, Zfp36, Irak1, Hmgb1, Myh9, Bex3, Mgst1, Rbbp7, Clu, Slc34a2, Prkar1a, Gem, Uqcrh, Mrps7, Ywhah, Cox5a, Rexo2, Hdip1, Pgm2, Ccn2, Mpc1, Vmp1,
Dstn, Atp5f1d, Hnrnpm, Nat8f3, Defb1, Gstp1, Agxt2, Glrx3, Anpep, Uba2, Ahcy, Psme1, Plpbp, Col6a3, Ninj1, Tgm2, Tfrc, Emc10

Down-regulated or lower (282):
Rock2, Bkgd, Jup, Itpa, Tmlhe, Alas2, Pkig, Nedd8, Sumo3, Cxcl12, Mrpl15, Nupr1, Pah, Rab29, Dpp7, Unc50, Bud31, Phpt1, Nr0b2, Fcf1, Rraga, Fbxo9, Rpl10a, Hsbp1, Plpp3,
PTHR1, Epcam, RT1-Da, Mrfap1, Armc10, Urod, Hrg, Ndufb5, Prph, Folr1, Nit1, Ccdc47, Katnbl1, Sparc, Anapc15, Anp32e, Echdc2, Tprg1l, Mgat3, Pnp, Baat, Palm2akap2, Smagp, Canx, Cbx6,
Babam2, Tpcn1, Cyp51, Hao2, Acaa1b, Gars1, Igfbp2, Calm3, Ldhb, Prodh2, Echs1, Ilk, Odc1, Cstb, Perp, Slc4a4, Rnf5, Rpl23, Gstt3, Micos10, Swi5, Prlr, Kcna2, Banf1, Cpd,
Macrod1, Hibadh, LOC103690178, Fst, Rps6, Cnpy3, Pccb, Msmo1, Hbs1l, Adi1, Acss2, Ndufa5, Maf1, Mrps5, Cndp1, Gng13, Atp5mc3, Hmga2, Rtl8a, Coa5, Amfr, Csde1, Dio1, Zbtb7a, Atp6v0b,
Egf, Slc38a2, Cox19, Slc22a2, Mrpl28, Inhbe, Ibsp, Glul, Sostdc1, Atp6v1c1, Chmp5, Uso1, C18h18orf32, Slc25a10, Napa, Igsf11, Ube2z, Atp5f1a, Anp32a, Bckdhb, Ndufb11, Dusp7, Pfdn1, Psmg1, Septin4,
Ak3, Ndufb10, Eif4g2, Lamp1, Osgin1, Haao, Cisd1, Maf, Uap1l1, Col4a5, Nme3, G6pd, Slc31a2, Bsg, Dst, Plekhb2, Lsm10, Naxe, Timm17a, Nme1, Pyroxd2, Slc3a1, Abhd14b, Tspan3, Slc4a11,
Glb1, Churc1, Uxt, Cox14, Clpx, Abhd8, Pklr, Atp6ap2, Tns1, Atp6v1h, Clcnka, Mrps12, Acadm, Pabir1, Gnb1, Cdc42, S100a1, Adss2, Rps11, Nudt16l1, Mrps16, St3gal6, Hddc3, Babam1, Ctdsp1,
Ndufaf8, Glyatl2, Rhoa, C13h1orf115, Adam15, Gatm, Cmpk1, Copz1, Asic3, Sf3b2, Ndufb7, HIST1H4B, Lmbrd1, Taldo1, Arpin, Bag6, Pgrmc1, Dcxr, Fahd1, Apcs, Degs1, Ppp2ca, Clp1, Selenop, Mesd,
Cops9, Cul3, Npc2, Sert1, Dpp4, Clybl, Sec11a, Pbld1, Plau, Sdhb, Eef1b2, Tmem256, Slc37a4, Tubb4b, Dsp, Kmo, Psmd4, Gc, Atp6v1a, Hdhd2, S100a4, Ppp1r1a, Ptgds, Esd, Espn,
Vdac3, Igfbp5, Manbal, Vdac2, Tmem147, Dgkg, Ndufb8, Psmb3, Fth1, Thada, Spon1, Mrpl30, Mrps24, Gclc, C13h1orf116, Akr1b1, Mbd3, Ctbp1, Atp1b1, Bri3, Smpd1, RGD1561181, Eps8, Cxxc5, Dhrs1,
Scnm1, Ddx24, Pgam1, Pgap6, Wdr83os, Prss8, Slc17a5, Manba, Cox7a2l, Cdkn1c, Calml4, Ddx27, Grhpr, Isyna1, Atp5po, Fn3k, Eif3g, Srrm2, Cyb5a, Slc6a18, Txn1, Sec22b, Usp5, Adora3, Krt7,
Zfp541, Atad1, Atp5pb, Tcea3, Iah1, Tcp1, Zfand6
